Organism: Homo sapiens
Source: Enrichr library LINCS L1000 Chem Pert
Set type: genes differentially expressed after treatment with a drug or compound
Resource: https://clue.io/

Up-regulated or higher (20):
- ALG12 (ALG12 alpha-1,6-mannosyltransferase)
- DNAJC24 (DnaJ heat shock protein family (Hsp40) member C24)
- GABRQ (gamma-aminobutyric acid type A receptor subunit theta)
- HLA-DRA (major histocompatibility complex, class II, DR alpha)
- IPO13 (importin 13)
- JADE2 (jade family PHD finger 2)
- KCNJ12 (potassium inwardly rectifying channel subfamily J member 12)
- LPGAT1 (lysophosphatidylglycerol acyltransferase 1)
- LY75 (lymphocyte antigen 75)
- MRPL19 (mitochondrial ribosomal protein L19)
- POLR1HASP (POLR1H antisense, pseudogene)
- PSMC3IP (PSMC3 interacting protein)
- RAB15 (RAB15, member RAS oncogene family)
- SPEN (spen family transcriptional repressor)
- TRIB1 (tribbles pseudokinase 1)
- ZNF839 (zinc finger protein 839)
- ZNF84 (zinc finger protein 84)
- ZP2 (zona pellucida glycoprotein 2)
- ZPBP (zona pellucida binding protein)
- ZRSR2 (zinc finger CCCH-type, RNA binding motif and serine/arginine rich 2)

Down-regulated or lower (30):
ACTB, ADCY9, AGK, AGL, ATP5MJ, BATF, CBFA2T2, CCHCR1, CLCN7, COL4A3, CRYZ, CYLD, DSG2, EBP, ETF1, F7, GPLD1, HAUS5, HIRA, HNRNPH2, HOXB8, ICAM3, IFNA2, LHCGR, NAXD,
RAP1GAP, RASGRF1, RRN3, TBC1D9, XIST

Gene set: CPC014 HT29 6H-BRD-U74615290-10.0
